Organism: Mus musculus
Source: Enrichr library RummaGEO DrugPerturbations 2025
Set type: genes differentially expressed after treatment with a drug or compound
Resource: https://rummageo.com/

Up-regulated or higher (183):
Bahd1, Smpd3, Sidt1, Vcam1, Plagl1, Anxa1, Prss16, Pdgfa, Mvp, Osbpl3, Mad1l1, Ormdl3, Il1rn, Ddit4l, P2rx4, Sqstm1, Cdca8, Gna14, Wdfy4, Mybl1, Tlr2, Ifnar2, Pgap6, Gadd45b, Tnfaip1,
Ncald, Asb3, Arhgap11a, Adamtsl1, Kif16b, Tmeff2, Exosc8, Socs6, Tgfbr2, Pepd, Hao2, Lamp5, Ptges, Gas2, Dlgap2, Vim, Cpz, S100a11, Abcc3, Spire2, Pik3cb, Psmd7, Abcc4, Vldlr, Sirpa,
Src, Dusp8, Ralgps2, Fez2, Fyb2, Hunk, Aspm, Rasgrp1, Atp2b2, Sorcs3, Cd34, Josd1, Usp12, Pak3, Tc2n, Slc23a2, Acbd7, Clec1a, Kcnj3, Endod1, S1pr2, Efcab3, Apoa4, Golm2, Mtmr11,
E2f8, Ctps2, Nt5e, Rarres1, Map3k20, Arhgef38, Sox4, Meig1, Ky, Lcn2, Sgcd, Lrrc24, Niban2, Olah, Cap1, Adgrg6, Fam171a1, Sh3yl1, Dip2c, Ccdc120, Lratd1, Colec12, Ttc39b, Galnt15, Gucy2c,
Mki67, Tfcp2l1, Myo15b, Ahr, Clcf1, Ccnb1, Melk, Csrp3, Diaph3, Ttc3, Rgs3, Cenpf, Dbf4, Adamts1, Mmp24, Nrg1, Myo9a, Cox15, Cyfip2, Cxcl16, Slc6a8, Nebl, Mlkl, Ppp1r42, Ephx1,
Adra1d, Stx7, Tor4a, Alas1, Ccdc80, Gdf15, Sdcbp2, Serpinb2, Dapk2, Ccn3, Iqgap1, Wrn, Cep70, Fmnl2, Ehd4, Fndc5, Duox1, Frmd4a, Ly6e, Ankfy1, Fzd8, Tmem43, Ncapg2, Sgpl1, Cdc20,
Scn5a, Npc1l1, Tmtc4, Klhl1, Top2a, Ckap2, Nmt2, Fzd10, Tpx2, Ptch2, Arhgap18, Nedd9, Depdc7, Jazf1, Gadd45a, Cdrt4, Amot, Kmt5a, Nagk, Bst2, Psma8, Tmprss7, Arpp19, Ifngr2, Atr,
Ppp1r3d, Gstt1, Ect2, Nalf2, Tpm1, Rhbdf1, Sctr, Kif20b

Down-regulated or lower (87):
- Olfm1 (olfactomedin 1)
- Slc43a1 (solute carrier family 43, member 1)
- Lhpp (phospholysine phosphohistidine inorganic pyrophosphate phosphatase)
- Cela1 (chymotrypsin-like elastase family, member 1)
- Pex11g (peroxisomal biogenesis factor 11 gamma)
- Pipox (pipecolic acid oxidase)
- G0s2 (G0/G1 switch gene 2)
- Hgd (homogentisate 1, 2-dioxygenase)
- Pcgf2 (polycomb group ring finger 2)
- Glul (glutamate-ammonia ligase)
- Sars2 (seryl-aminoacyl-tRNA synthetase 2)
- Pax8 (paired box 8)
- Capn8 (calpain 8)
- Wipi1 (WD repeat domain, phosphoinositide interacting 1)
- Nkpd1 (NTPase, KAP family P-loop domain containing 1)
- Hip1r (huntingtin interacting protein 1 related)
- Tcf7l1 (transcription factor 7 like 1 (T cell specific, HMG box))
- Sptb (spectrin beta, erythrocytic)
- Tedc2 (tubulin epsilon and delta complex 2)
- Gabrr1 (gamma-aminobutyric acid type A receptor subunit rho 1)
- Sox30 (SRY (sex determining region Y)-box 30)
- Bhmt2 (betaine-homocysteine methyltransferase 2)
- Hyal1 (hyaluronoglucosaminidase 1)
- Ppp1r3c (protein phosphatase 1, regulatory subunit 3C)
- Arrdc2 (arrestin domain containing 2)
- Slc39a2 (solute carrier family 39 (zinc transporter), member 2)
- Ntng2 (netrin G2)
- ZNF23
- Naa80 (N(alpha)-acetyltransferase 80, NatH catalytic subunit)
- Agfg2 (ArfGAP with FG repeats 2)
- Chrd (chordin)
- Dhodh (dihydroorotate dehydrogenase)
- Tbx3 (T-box 3)
- Zbtb7c (zinc finger and BTB domain containing 7C)
- Nf2 (neurofibromin 2)
- Avpr1a (arginine vasopressin receptor 1A)
- Notum (notum palmitoleoyl-protein carboxylesterase)
- Mocs1 (molybdenum cofactor synthesis 1)
- Ddx19b (DEAD box helicase 19b)
- Rabl6 (RAB, member RAS oncogene family-like 6)
- Vwa5b2 (von Willebrand factor A domain containing 5B2)
- Ddi2 (DNA-damage inducible protein 2)
- Hal (histidine ammonia lyase)
- Bcat2 (branched chain aminotransferase 2, mitochondrial)
- Cars1 (cysteinyl-tRNA synthetase 1)
- Gse1 (genetic suppressor element 1, coiled-coil protein)
- Chpf2 (chondroitin polymerizing factor 2)
- Slc25a34 (solute carrier family 25, member 34)
- Ang (angiogenin, ribonuclease, RNase A family, 5)
- Dna2 (DNA replication helicase/nuclease 2)
- Pllp (plasma membrane proteolipid)
- R3hdml (R3H domain containing-like)
- Ahcyl2 (S-adenosylhomocysteine hydrolase-like 2)
- Garin5a (golgi associated RAB2 interactor 5A)
- Mixl1 (Mix paired-like homeobox)
- Qtrt2 (queuine tRNA-ribosyltransferase accessory subunit 2)
- Slc1a2 (solute carrier family 1 (glial high affinity glutamate transporter), member 2)
- Wdcp (WD repeat and coiled coil containing)
- Mpp4 (membrane protein, palmitoylated 4 (MAGUK p55 subfamily member 4))
- Dync2i2 (dynein 2 intermediate chain 2)
- Arhgef37 (Rho guanine nucleotide exchange factor 37)
- Bmp1 (bone morphogenetic protein 1)
- Sdr9c7 (4short chain dehydrogenase/reductase family 9C, member 7)
- Etv5 (ets variant 5)
- Kank1 (KN motif and ankyrin repeat domains 1)
- Rab40b (Rab40B, member RAS oncogene family)
- Abcd4 (ATP-binding cassette, sub-family D member 4)
- Ndrg2 (N-myc downstream regulated gene 2)
- Nim1k (NIM1 serine/threonine protein kinase)
- Ahcyl1 (S-adenosylhomocysteine hydrolase-like 1)
- Chrna5 (cholinergic receptor, nicotinic, alpha polypeptide 5)
- Tiam2 (T cell lymphoma invasion and metastasis 2)
- Leap2 (liver-expressed antimicrobial peptide 2)
- Rmc1 (regulator of MON1-CCZ1)
- Fbxo31 (F-box protein 31)
- Grik3 (glutamate receptor, ionotropic, kainate 3)
- Col13a1 (collagen, type XIII, alpha 1)
- Atoh8 (atonal bHLH transcription factor 8)
- Npr2 (natriuretic peptide receptor 2)
- Dhrs1 (dehydrogenase/reductase 1)
- Csad (cysteine sulfinic acid decarboxylase)
- Oat (ornithine aminotransferase)
- Tfdp2 (transcription factor Dp 2)
- Taf4 (TATA-box binding protein associated factor 4)
- Alg10 (ALG10 alpha-1,2-glucosyltransferase)
- Mief2 (mitochondrial elongation factor 2)
- Tomm40l (translocase of outer mitochondrial membrane 40-like)

Gene list: GSE248858 1 V 2 TCPOBOP MOUSE
Study: GSE248858
